# MCF7 TGX-221 10NM 24H

Organism: Homo sapiens
Source: Enrichr library Sciplex Drug Perturbation Signatures 2025
Set type: genes differentially expressed after treatment with a drug or compound
Resource: https://jaspar.elixir.no/

Up-regulated or higher (499):
AATF, ABAT, ABCA12, ABL1, ACSF3, ACYP2, ADAMTS19, ADCY1, ADGRG6, ADIPOR2, ADPGK, AFF1, AGO3, AGO4, AGPAT5, AHCYL1, AHI1, AHNAK, ALCAM, AMBRA1, ANK3, ANKS1B, ANO10, AOPEP, AP3B1,
APOD, ARB2A, ARHGAP24, ARID2, ASTN2, ATF7IP2, ATN1, ATOSA, ATP5MC2, ATRNL1, AVL9, BABAM2, BCAS3, BCAS4, BCL2, BLVRA, BPTF, BSG, BTBD9, CACNA1C, CAMK2G, CATSPERB, CCDC57, CCDC7, CCN5,
CCNL2, CCNT1, CCSER1, CD81, CD9, CDC14A, CDC42BPB, CDK6, CDK8, CDKL5, CDPF1, CDV3, CELSR2, CEMIP2, CEP170, CEP192, CERCAM, CERS4, CFAP161, CHCHD2, CLDN3, CLTC, CNKSR3, CNNM2, CNOT11,
COG5, COMMD1, COP1, COX6C, CPA6, CRADD, CREB3L2, CRELD2, CSNK2A2, CST3, CTIF, CTNND2, CTSA, CUX1, CYBA, CYP20A1, CYTH1, DAD1, DAND5, DCAKD, DCBLD2, DCDC2, DDAH1, DDB2, DDX17,
DENND1A, DENND4C, DENND6A, DIAPH1, DIAPH2, DIP2A, DIP2C, DLG5, DNMBP, DOCK1, DOCK9, DPM2, DPP8, DST, DUSP16, DYNC1LI2, ECPAS, EEF2, EEIG1, ELAPOR1, ELOF1, ELOVL2, ELP2, ELP4, EMP2,
EMSY, ENTREP1, EP300, ERBB3, ERCC6L2, ERGIC3, ESR1, ESYT2, EVL, EXOC4, FAAH2, FAM120AOS, FAM168A, FAM222B, FANCI, FAXDC2, FBXO42, FBXW11, FCHSD2, FDPS, FGD4, FHIP1A, FIGN, FLNB, FOXK2,
FOXO3, FRA10AC1, FREM2, FTH1, FTL, FUBP3, FUT8, GABPB1, GALNTL6, GATA3, GATAD2B, GCC2, GLI3, GOLGB1, GOLM2, GORASP2, GPATCH2, GPHN, GPSM2, GREB1, GRN, GSPT1, GTF2I, GTF2IRD2B, GUSB,
H2AC6, H2BC5, H4C8, HACD2, HACD3, HAUS1, HECW2, HELZ, HERC1, HHAT, HLA-E, HOMER2, HS3ST3A1, ICA1, ICE2, IGFBP4, IGFBP5, INPP4A, INPP4B, INSIG1, IP6K2, IQANK1, IRF2BPL, ITFG2, ITGB5,
ITPR2, KANTR, KCNC3, KCTD20, KHDC4, KIF2C, KITLG, KLHL24, KRCC1, KRT18, KTN1, LAMP2, LARGE1, LCOR, LGALS3, LIN52, LONP2, LPCAT3, LRPAP1, LTAP1, LY6E, LYPD6B, MACROD2, MAN1A1, MAP3K1,
MAP3K9, MARK3, MARVELD2, MARVELD3, MBD5, MBOAT1, MCC, MCM9, MDM2, MECOM, MED13, MED15, MFGE8, MGAT5, MGME1, MIPOL1, MLEC, MLLT3, MLPH, MMP16, MORF4L2, MPHOSPH9, MPP2, MROH1, MRPL13,
MRPL48, MRPS18B, MYB, MYO9A, MYOF, NAA38, NAPG, NBEA, NBEAL1, NBPF12, NCOA1, NCOA3, NDUFA13, NDUFV3, NECAB1, NEDD4L, NELFCD, NEMF, NFATC3, NFYC, NHS, NHSL1, NINL, NIPA1, NIPSNAP2,
NOL10, NPC1, NR2C2, NR2F2, NSD1, NSD2, NXNL2, OLA1, OSBPL9, OSGIN2, OSTM1, PARD3, PARD6B, PBX1, PBX3, PCBP3, PCED1B, PCNX1, PCSK1N, PCYOX1, PDCD6IP, PDLIM5, PDS5B, PDZRN3, PGR,
PHF21A, PHLDA2, PHPT1, PICALM, PIK3CB, PKN2, PKNOX1, PLCB1, PLCB4, PLEKHA5, PLOD2, PLXDC2, PMEPA1, POC1B, POLR3B, POLR3E, PPIB, PPM1D, PPM1H, PPM1L, PPP1R12B, PPP1R13B, PPP2R5C, PPP3CB, PPP4C,
PPT1, PRKCH, PRPF3, PRPF38B, PRPF40A, PRRC2C, PRSS8, PSMD2, PTPN3, PTPRG, PTPRK, PUM2, PURA, QPRT, R3HDM2, RAB6A, RABGAP1L, RAD23B, RAD51C, RAD9A, RANBP2, RARA, RDX, RERE, RNF115,
RNF24, RPAP2, RPL15, RPL30, RPL36AL, RPL6, RPL7, RPS23, RPS6KB1, RPS9, RTN3, SACK1B, SASH1, SCAF11, SCAMP2, SCD, SCFD2, SCUBE2, SEC24B, SEC63, SEMA3C, SERINC3, SESTD1, SETD2, SFTPA2,
SFXN1, SFXN2, SH3GLB2, SH3YL1, SIDT1, SIPA1L2, SLC19A2, SLC24A3, SLC25A24, SLC25A25, SLC25A29, SLC35D1, SLC35D4, SLC35E3, SLC38A1, SLC38A2, SLC43A2, SLC6A14, SLC6A4, SLU7, SMAD2, SMARCB1, SMIM14, SNED1, SNX29,
SNX4, SORT1, SOS1, SPATS2, SPG7, SPIDR, SPINT1, SPIRE1, SPTSSB, SRGAP1, SSR4, SSU72, ST8SIA6, STARD13, STK24, STRBP, STYXL1, SULF2, SUMF1, SYT7, SYTL2, TACSTD2, TANC2, TAPBP, TBC1D9,
TCF12, TCF20, TEX14, TEX9, TFDP2, THSD4, TIAM1, TM9SF4, TMBIM6, TMC4, TMEM131, TMEM135, TMEM165, TMEM192, TMEM214, TMEM238, TMEM248, TMEM64, TMEM87A, TMPRSS4, TMTC2, TPBG, TPD52L1, TRIM33, TRIM37,
TRPS1, TSC2, TTC39B, TTC7A, TUBA1A, TUBD1, TWSG1, TXNIP, UBAC2, UBE2E2, UBE2G1, UBE2H, UBE4B, UBR4, UGCG, UQCRC1, UQCRC2, USP3, USP32, UTP20, VIRMA, VPS13D, VWA8, WASHC4, WDR45B,
WWC1, WWOX, XBP1, XPO5, YES1, YIPF3, YIPF4, YLPM1, ZC3H6, ZCCHC7, ZCCHC8, ZDHHC9, ZFAND3, ZFHX3, ZFYVE16, ZMYND8, ZNF148, ZNF236, ZNF407, ZNF43, ZNF75D, ZRANB3, ZSWIM5, ZYG11B

Down-regulated or lower (500):
ABCC1, ABR, ACACA, ACBD3, ACTG1, ACTN1, ACTN4, ADAR, ADCY9, ADNP, AGFG1, AGO2, AKAP13, ANAPC5, ANLN, AP1S3, AP2S1, APBB2, ARHGAP11B, ARHGAP21, ARHGAP26, ARHGEF10L, ARHGEF12, ARID1B, ARL6IP1,
ARMC9, ARTN, ASAP1, ASH1L, ASPM, ATAD2, ATP11C, ATP1B3, ATP5F1B, ATP9A, ATXN2, ATXN7, AURKA, B4GALT1, BASP1, BAZ1A, BCL9L, BMP7, BMPR1A, BMPR2, BRCA1, BRD4, BRIP1, BUB3, CAB39,
CACNG4, CADM1, CALU, CAMKK2, CAPN7, CCDC14, CCND1, CCNI, CCT3, CCT5, CDC73, CDR2, CDT1, CDYL, CELF1, CELSR1, CENPB, CENPF, CENPP, CHD4, CHD7, CKAP5, CLDN7, CLIC1, CLIP1,
CLSPN, CNOT10, COPE, COPS2, COX8A, CPT1A, CSDE1, CSRP1, CTBP2, DAAM1, DCAF10, DCAF4, DCAF7, DCTN1, DDHD1, DDX46, DDX50, DDX56, DDX6, DEK, DFFA, DHX32, DHX9, DLC1, DLG1,
DLGAP4, DMPK, DNA2, DNAJC1, DNAJC5, DNASE2, DNPEP, DOCK4, DSG2, DSPP, DTD1, DYNC1H1, DYNLL1, EAPP, EEF1A2, EEF2K, EEIG2, EIF2AK2, EIF2S1, EIF3B, EIF3H, EIF3M, EIF4G1, ELK4, EMCN,
EML4, ENO1, EPHA4, EPPK1, EPRS1, EPS15, EPS15L1, ERBIN, ERC2, ETF1, EZR, F11R, FAF1, FAM133B, FARSB, FBP1, FERMT2, FGF12, FLNA, FNBP4, FOXK1, FPGS, FRYL, FZR1, G3BP1,
GALNT10, GAN, GAPDH, GFPT1, GFRA1, GID8, GLG1, GLYR1, GNA13, GNAS, GNB1, GNPDA1, GNPNAT1, GPBP1, GPC6, GRB2, GTF2IRD1, H2AZ1, H3-3B, HDGF, HDLBP, HECTD1, HECTD4, HELB, HELLS,
HELZ2, HERC4, HIPK2, HIVEP3, HLCS, HNRNPA1, HNRNPA2B1, HNRNPC, HNRNPUL1, HSP90AB1, HSPA9, HSPB1, HSPD1, HUWE1, IDH2, IFI27, IFI6, IFITM3, IGF1R, IGSF3, IMMP2L, INO80, INO80D, INTS1, INTS8,
IQGAP1, IRF3, ISG15, ITCH, ITGAV, ITGB1, IVD, JARID2, JMJD1C, JPT1, JUP, KANK2, KAT6A, KAZN, KCMF1, KDELR2, KDM3B, KDM5B, KIF20B, KIF4A, KIF5B, KLHL8, KMT2C, KPNA2, KPNA6,
KPNB1, KRT19, KRT8, L2HGDH, LAD1, LARP1, LARP4B, LATS2, LDLR, LDLRAD3, LDLRAD4, LGALS3BP, LMAN2, LMNA, LNX1, LOC112694756, LRIF1, LRPPRC, MACC1, MACROD1, MAGED2, MAP2K1, MAP4, MAP4K5, MAP7,
MARCHF7, MAVS, MBTPS1, MCM10, MCM4, MED12L, MED13L, MED27, MIDEAS, MIS18BP1, MKI67, MKLN1, MREG, MRPL41, MRPL51, MRTFA, MSL2, MTHFD1L, MYCBP2, MYH9, MYL12A, MYO1B, MYO1E, MYO5A, MYO9B,
MYT1, NAA16, NAV1, NAV2, NBPF11, NBR1, NCOR1, NDUFAF6, NECTIN2, NFATC2, NFIB, NHERF1, NHP2, NIPBL, NOP58, NOTCH2, NPRL3, NRBP1, NSD3, NT5C3A, NUCKS1, NUFIP2, NUP205, OAS3, OPHN1,
OSBPL10, OXR1, P4HB, PAIP2, PAK4, PALLD, PAPSS2, PARP14, PARP9, PATJ, PAWR, PCNX4, PCYT1A, PDE7A, PDE8A, PDS5A, PFDN4, PFKP, PGK1, PHACTR2, PIEZO1, PITPNC1, PKM, PLEC, POGZ,
POLR1A, POLR2A, POLR2L, POTEF, PPA1, PPDPF, PPM1E, PPP1CA, PPP1R12A, PPP2R2A, PPP2R3C, PPP3CA, PPP4R2, PPP4R3A, PREX1, PRKAR2A, PRKCI, PRKDC, PRPF8, PRR11, PRRC2B, PSME1, PTBP3, PTEN, PTER,
PTGES3, PTK2, PTRH2, PUM1, RAB10, RAB21, RAB28, RAB31, RAB33B, RABGAP1, RABL6, RAD18, RBBP6, RBFOX2, RBM15, RBM3, RBM39, RBPJ, RCOR1, REPS1, RERG, RFWD3, RHOA, RHOBTB3, RHOC,
RMND5B, RNASE1, RNF38, RPL12, RPL8, RPLP2, RPRD2, RPS14, RPS19, RPS2, RPS29, RPS3, RPS6, RPS6KA3, RRBP1, RRP1B, RUNX1, S100A11, SAPCD2, SARAF, SCAI, SCARB1, SCLT1, SECISBP2, SEPTIN6,
SIN3A, SKA2, SKIL, SLC25A1, SLC39A9, SLCO3A1, SLTM, SLX4IP, SMAD3, SMARCC1, SMIM44, SMURF1, SMYD3, SND1, SNRPB, SNRPD2, SNW1, SNX3, SNX6, SP100, SP3, SPATA7, SPTBN1, SPTLC2, SREBF2,
SSR1, ST3GAL1, STAT1, STT3B, SUGP2, SYNCRIP, TAF3, TAMM41, TAOK1, TAOK3, TATDN1, TBC1D16, TBCD, TBK1, TENM3, TET2, TFF1, TGFB2, TIAL1, TJP1, TMCC1, TMEM178B, TMSB10, TNPO1, TNPO3,
TOM1L2, TOP1, TOR1AIP2, TPI1, TPM3, TPM4, TPR, TPX2, TRA2A, TRERF1, TRIM28, TRIO, TRIR, TSEN2, TSG101, TTF1, TUBA1B, UBA2, UBAP2, UBE2I, UBE2K, UBL4A, UBR5, UBTF, UBXN7,
UNC45A, UNK, URB1, UVRAG, VAV2, VAV3, VCL, VGLL4, VTI1A, WDPCP, WIPF1, XPO4, YWHAE, YWHAZ, ZBTB35, ZBTB7A, ZC3HAV1, ZFP36L1, ZFR, ZMYM4, ZNF217, ZNF331, ZNF652, ZNRF3, ZSWIM6
